Organism: Homo sapiens
Source: Enrichr library LINCS L1000 Chem Pert Consensus Sigs
Set type: genes differentially expressed after treatment with a drug or compound
Resource: https://maayanlab.cloud/sigcom-lincs/#/Download

Up-regulated or higher (246):
ABCC3, ABLIM1, ACSL1, ADAMDEC1, ADM, AIF1, AKR1C1, AKR1C2, AKR1C3, ALDH18A1, ALDH3A1, ALOX5AP, ANP32A, ARHGEF12, ASPH, AUTS2, BAD, BASP1, BEX1, BEX3, BPI, BTBD3, C1RL, CA12, CA2,
CAMKK2, CCL19, CCNB1, CD163, CD164, CD36, CDH1, CDV3, CEACAM6, CEACAM8, CELSR1, CFD, CFI, CHI3L1, CHMP4A, CHST2, CILP, CLC, CLEC5A, CLIC2, CLTC, COX17, CRISP3, CRYAB, CSF2RB,
CTSG, CTSH, CTSZ, CUX1, CYB5A, CYFIP1, DAB2, DACH1, DCK, DEFA4, DEPP1, DHFR, DLD, DMXL2, DNAJA3, DUT, EDRF1, EFEMP1, EIF1AX, EIF3J, EIF4G3, EIF5, ENO2, EPB41L3, EPS8,
EREG, ESRP1, EXOSC4, F13A1, F3, FABP5, FAM13A, FANCI, FAR2, FCER1A, FGG, FLT1, FPR1, FYB1, GALNT12, GATM, GBE1, GCA, GCLC, GIMAP4, GIMAP6, GOLGA8A, GPX3, GSTP1, HCLS1,
HHEX, HILPDA, HMGN3, HMOX1, HOXB6, HOXB7, HOXC6, HPN, HS3ST1, HSPB7, ID1, IGFBP2, IGFBP5, IGFBP6, IKZF1, IL7R, ITGAM, KBTBD11, KCNJ15, KCNJ2, KCNS3, KCTD12, KIF20A, KLHL3, KLHL9,
KMT5B, KRT18, LAMA4, LCP1, LEF1, LMNB1, LOX, LPAR1, LTBP1, LYPLA1, LYZ, MAOA, MAPK13, MDFIC, ME1, MNDA, MRPL15, MS4A3, MS4A4A, MS4A6A, MSRB1, MT3, MTCL1, MXRA5, MYB,
MYC, MYOT, NDRG1, NEO1, NMB, NNT, NQO1, NRIP1, NUPR1, NYNRIN, P2RY14, PAN2, PCLAF, PCNA, PCP4, PCSK6, PDGFC, PFKM, PFN2, PGD, PHACTR2, PLAAT3, PLCB1, PLEKHJ1, PLIN2,
PLOD2, PLS3, POLR2G, PRC1, PRKAR2B, PRSS8, PTP4A3, PVALB, QPCT, RAB25, RAB5IF, RAD23B, REPIN1, RHOBTB3, RNASE3, RNF128, RRS1, RXRA, S100A8, S100A9, SAMSN1, SAR1A, SELENOP, SELENOW, SERPINE2,
SLC26A2, SLC4A4, SLC7A1, SLN, SMAD1, SNX11, SPEN, SPINK1, SPINT2, SRSF1, ST14, STAB1, STX3, SYNCRIP, TALDO1, TARBP1, TATDN2, TBC1D4, TCEAL9, TEX2, TFF3, TFPI2, THAP12, TIMM8B, TIMP3,
TKT, TLR4, TM9SF3, TMEM106C, TMEM126B, TNFAIP8, TNS3, TPD52L1, TSPAN7, TTN, UBE2E1, UBXN2B, UCHL1, UGDH, USP7, WNT5A, ZNF302, ZNF586, ZNF587, ZNF91, ZWINT

Down-regulated or lower (240):
PELI1, MAN2A1, LPIN1, LGALS1, TSPO, SELE, PHLDA2, OGN, SCGB1A1, AQP3, IL11, NLGN4X, CDKN1A, MEIS1, SLC1A4, EDNRA, TM4SF1, MPDZ, ATF3, MCAM, PLK1, COQ10B, OMD, LCN2, KRT16,
CAPG, SYNM, PROM1, CHST11, CASP10, SNX7, WDR7, MMP7, HS3ST2, LYPD3, SARAF, MTERF3, SHB, SIK1, PACSIN2, ZNF423, CYTL1, CCL4, RAP1GAP2, ENC1, MAMLD1, STX1A, FRZB, IFI16, CD44,
NSMF, RUNX3, MAGT1, NEBL, IFI6, SCG2, COMP, LAMB3, GALC, FKBP11, PCSK1N, PLAU, NR4A2, DUSP2, SCPEP1, CRELD2, CLDN3, PAGE4, HSD17B6, PGLS, COPE, BHLHE41, EGR4, MICAL2, SCGB2A2,
KLF2, TFAP2C, ALDH3B2, CREM, ITGA6, QPRT, GPX7, SLC6A14, GABRP, RBP1, PDZK1IP1, ISG15, BCHE, OSBPL3, KRT14, TAPBP, ENPP1, GREB1, LY86, GAS1, MCOLN1, ZNF331, GMDS, PIP, LAMC2,
MAD1L1, PDLIM4, EIF3F, SAMD4A, TXNIP, SSR3, NT5E, MDK, WWTR1, KLRK1, SF3A2, MMP13, PRKACB, HMGA1, ZNF185, S100A2, WASL, PSAT1, HERC5, KCNMA1, ASPN, DLK1, WIPI1, SOX9, MAT2B,
HSPH1, ARMCX1, ALOX15B, YPEL5, AREG, ZMAT3, ANO1, STK10, WFDC1, DLX2, ADGRG6, KLK2, CX3CL1, COL11A1, COL10A1, PSPH, KRT5, MSN, STEAP1, KRT23, PGC, KLHL24, EAF2, APOD, IER5,
CCN2, POLR3G, MUC16, OSBPL8, TRIB2, CSNK2B, MYH11, CCNA1, TRIM29, SNAPC1, COL4A5, GPM6B, KYAT3, SAT1, EGR3, FXYD6, MLF1, EIF3D, CLMN, KLK3, CNN1, PDZRN3, CCK, HNRNPL, SLC44A4,
MSMB, RGS4, VGF, DCX, HERPUD1, IDS, ATP6V0D1, CHRDL1, PABPC4, MICB, MEIS2, MICAL1, PPP2R5C, KRT17, RNF167, COL4A6, ACTG2, NEU1, CXCL1, RBP4, GGT1, SLC1A1, OSR2, BTG3, CTH,
IFI27, CALML5, FOSB, SERPINA3, SGK1, EEF1D, PSMD2, INHBA, DAXX, CASP2, CHGA, CUTA, HSPA8, FBXO11, GMPR, HAT1, NR4A1, TARDBP, ISG20, SCUBE2, LAMP5, LSM2, SNAI2, WASHC4, PTN,
KLF4, JMJD6, SYT1, RAMP1, CTSW, MMP10, FKBP14, OASL, RAB21, PDE4B, HES1, NPTXR, EZR, MTMR11, ZYX

Set: KU-C104224
